Experiment: PPARA KO MOUSE GSE6864 CREEDSID GENE 981 UP
Species: Mus musculus (genes given as human orthologs)
Database: ChEA3 benchmark signatures
Content: genes that go up after a single transcription factor is knocked out, knocked down or overexpressed (GEO study)

Genes (292):
ABCG2, ABCG5, ABHD17C, ACOT9, ACTN4, AKR1A1, ALAD, ALDH1A1, AMN, ANXA13, ANXA2, ANXA4, AP2M1, AP2S1, APOA1, APOA4, APOB, APOC3, APRT, ARF6, ARHGDIA, ARHGEF16, ARHGEF5, ARPC2, ATP5MK,
ATP6AP2, BAG1, BAIAP2L1, BSG, CALM2, CALML4, CCL25, CCT5, CDHR5, CDIPT, CDK11B, CDKN1A, CDKN2B, CDR2, CEACAM1, CELA2A, CHGB, CHKA, CHMP2A, CIDEB, CIRBP, CKMT1A, CLDN7, CLINT1, CLTA,
CLTC, CMPK1, CNBP, CNDP2, COMT, CORO2A, COX4I1, COXFA4, CRIP1, CTNNA1, CTRL, CTSE, CTSS, CTSZ, CUBN, CYB5A, CYP27A1, CYP4B1, CYSTM1, DAZAP2, DCXR, DEGS2, DGAT2, DMBT1, DNPEP,
DPP4, DSTN, EFHD2, EHD1, EIF1, EIF5, EIF6, EPCAM, EPS8L3, ERRFI1, ETS2, FABP6, FCGBP, FOS, FTH1, G6PC1, GABARAP, GDE1, GIP, GKN1, GKN2, GLUD1, GPT, GSTA1, GSTA4,
GSTO1, GSTP1, GUCA2A, GUCA2B, H1-0, H1-2, H2AZ1, H2BC13, H2BC4, H3-3B, HEPH, HERPUD1, HINT1, HKDC1, HNRNPD, HNRNPDL, HNRNPK, HSD17B2, IDH3B, IFI30, IFIT1, IFIT3, IFRD1, IL18, ISG15,
ITPK1, JPT1, KDELR1, KLF4, KLK1, KRT19, KRT20, KRT8, LAD1, LAMP1, LCT, LDHA, LEAP2, LGALS2, LGALS3, LGALS3BP, LGALS4, LGALS9, LRRC59, LSR, LYPD8, MAPK13, MAPK6, MICAL1, MISP,
MRFAP1, MRPL27, MT1A, MT2A, MTARC2, MUC13, MUC3A, MYH14, MYL6, MYO15B, MYO1D, MYO5B, MYO7B, NDUFA3, NFKBIA, NHERF1, NOCT, NR1D1, NT5C, NTS, NUCB1, OASL, ODC1, PCYT2, PDCD6,
PDE9A, PDLIM1, PEPD, PGAP4, PGK1, PGLYRP1, PGRMC1, PHGR1, PIGO, PIM3, PITPNA, PKM, PLA2G12B, PLEKHB2, PLIN3, PLS1, PMAIP1, PMP22, PNRC1, PPP1R14D, PRAP1, PRDX5, PRKCD, PRODH, PRR13,
PSMB7, PSMC3, RAB11B, RAB4A, RCHY1, REEP3, REG3G, RHOU, RPL13A, RPL23, RPS27L, RPS3, RPS5, RPS8, S100A10, S100A11, S100A6, SAR1B, SAT1, SDCBP2, SDHB, SELENOF, SELENOW, SEPTIN5, SESN1,
SGK1, SIDT2, SKIL, SKP1, SLC25A3, SLC25A5, SLC30A4, SLC34A2, SLC35B3, SLC39A4, SLC3A2, SLC40A1, SLC46A1, SLC51A, SLC6A8, SMDT1, SMPD2, SMPDL3A, SNRPE, SNX17, SNX3, SPINT1, SPINT2, SQSTM1, SRSF5,
ST14, STARD10, SULT1B1, SYNGR2, TALDO1, TBCB, TCN2, TDP2, TFF1, TFF2, TFF3, TFG, TIMM23, TKT, TM4SF5, TM6SF2, TMED2, TMEM208, TMEM37, TMEM41A, TMEM54, TMIGD1, TMSB4X, TNIP1, TOB1,
TOR1AIP2, TPRN, TSPAN13, TUBA1B, TXNIP, UBA52, UBALD2, UBC, VAMP8, VDAC2, VTI1B, WASF2, XPNPEP1, XPNPEP2, ZDHHC7, ZFP36, ZG16
